Gene list: CPC004 PC3 24H-emetine-10.0
Species: Homo sapiens
Database: Enrichr library LINCS L1000 Chem Pert
Set type: genes differentially expressed after treatment with a drug or compound
Resource: https://clue.io/

Up-regulated or higher (161):
AMDHD2, DCTD, KIF20A, PPP2R5D, PAX8, CRYGA, DCAF11, DLGAP2, H2BC4, DKK3, FZD8, MED27, ADCYAP1, CERS4, BAMBI, ALDH4A1, TBC1D31, VAPB, CD3G, LDB3, SZRD1, ITGB1, ACAP1, ATXN10, CRYGC,
BTF3P11, AQP1, DHRS7, CREB1, CCDC59, FGF6, NOX4, GART, DHX40, NFIB, LINC00597, NBR1, COPS8, GFOD1, HFE, UBE2C, CA14, RASA1, ARID5B, PPFIBP2, GCAT, HEMK1, CEP104, OGFOD1, CCND2,
RAB3GAP2, ARL2BP, CD4, TOR1AIP1, DDR2, RAE1, ADAMTS7, EFCAB11, ARSD, GLO1, EI24, CTSZ, ABCF2, KYAT3, GPR107, COPS7B, CCL25, CPB2, CDH6, IL16, BCL7C, CSTF2T, NCR3, CDC14B, AKR1C3,
PWP1, ACOX1, DYSF, UGCG, ANKRD10, FRY, ALDH7A1, MEIS3P1, ENPP1, GPR63, LRPAP1, HMGA2, MAP2K2, RAP1GAP, CFH, ARHGDIB, CCDC85B, GREM2, ERAP1, AOX1, ICA1, INKA2, TMEM97, ABCA5, KRT84,
CPS1, CALU, AP2S1, RAD50, TACR1, LHX1, ATPAF2, GALNT3, TSKU, POLR1C, CHD8, ADAP1, BAG4, FSHB, EZH2, TAF1A, PPP1CC, DYRK2, CAPN10, CSNK2A1, DTNA, ELF5, HLA-DRA, CENPF, MTMR7,
ABCA6, LOXL3, GZMA, CETN1, CGGBP1, SEC23A, NR0B1, NPC1, DSN1, ITGB5, BAP1, FAM174C, TSPOAP1, KSR1, NTRK2, DYRK1B, EPHA3, QKI, MAP2K5, CRYGB, AKIRIN2-AS1, SHB, ARF3, MT1G, HAVCR1,
BIN1, C1orf116, DSTN, CYP4B1, APMAP, ARHGAP11A, NR1H2, RNF167, GRIN2A, TMEM230, PNP

Down-regulated or lower (145):
ABHD6 ACAA1 ADAM28 ADD3 ADGRE3 ADSS2 AFF1 AGER AGGF1 ALDH6A1 ALDOB AMZ2 APOC4 APOL3 APOL5 ARAP2 ARL1 ASB8 ASGR2 ASH1L ATRX ATXN7L1 B3GALT1 BCL6 BHLHE40
BIRC2 BLNK BLOC1S1 BRCA2 BRD4 CABP5 CASK CASP2 CD320 CD8A CDC16 CDK6 CDKL3 CENPC CHD3 CHST3 CLIC3 CNOT4 CNTNAP1 COPB2 CPNE6 CPOX CR2 CRISP3 CRK
CRYBB1 CSF2RA CTNNA1 CTSD CYP1A1 CYP2W1 DCK DDX19A DDX47 DECR2 DEXI DMAC2 DNAJB1 DOCK6 DSP EDNRB ELK4 EML3 ERAL1 ERG EVA1B FBXL6 FH FIS1 FRMPD4
G3BP2 GABRP GABRR2 GALR1 GAPDH GPR161 GRAMD1C GRK4 GSDME GTF2A2 GUCY1A2 H2AC6 H2BC8 HBS1L HEBP1 HESX1 HFE HLA-B HLA-DRB6 HLF HLTF HNF4A HOXD10 HPGDS HSD17B12
HSPH1 IFRD2 IGF2R IKBKE KNL1 KPLCE LBR MACF1 MAN2B1 MAPKAPK5-AS1 MELK MOG NMT1 NR2E3 NUP133 OLFML2B OR1D2 P2RY13 PAK6 PDLIM1 PHGDH PRMT2IP PTK2 PTPRC PTPRK
PVR QTRT2 RBM15B RETREG2 RFX5 RNMT RNPS1 RRN3 RRP8 SCRN1 SHLD2 TEDC2 TENT4A TMEM258 TOP2A TRAPPC6A TRIM2 TSPAN4 VCAN ZNF586
